# FOXO1 KO MOUSE GSE36948 CREEDSID GENE 2493 DOWN

Organism: Mus musculus (genes given as human orthologs)
Source: ChEA3 benchmark signatures
Content: genes that go down after a single transcription factor is knocked out, knocked down or overexpressed (GEO study)

Genes (261):
COL4A1, HCFC1, MIAT, SEC16A, TMEM200B, KLC1, CLDN11, GPC1, DYNC1H1, RAPGEFL1, CREG2, SETD1A, CEP164, ERN2, FAM3A, RHBDL2, SELENON, PDE4DIP, AHDC1, RNPEPL1, HERC2, TTYH3, EIF2AK2, YWHAE, APH1B,
SYN1, GPR107, SRRT, CC2D1A, SRRM2, CCKBR, USP28, UBR5, TSPOAP1, DLK1, GBP3, UBE2O, SYT4, SRSF4, ZYX, ZXDA, KLHL17, TNS3, KMT2D, MROH1, PER2, UBE3D, LRRC45, MED12, PI4KA,
STIMATE, SPATA7, CAPN5, TMEM130, MRPS12, ZNF512B, DENND6B, SYNE4, SYMPK, STK36, ERICH5, ZBTB20, SORCS3, LTBP4, FBXO10, HIRIP3, SLC6A3, IQSEC3, GMDS, COPA, DCTN1, NPR2, GRAMD4, RPS15A, CD47,
CLASRP, WSB1, NRDC, PNMA8A, RGL2, CSRP1, GTPBP2, MRO, WNK2, KMT2A, ATP6V1B2, PKD1, PAN2, RBM14-RBM4, IFIT3, COL16A1, SCAP, PRDX2, DZIP1L, ENO2, ZSWIM8, RPN2, PHACTR4, TTR, KMT5C,
TCHP, GIGYF1, SLC25A17, ATF4, TUBB4B, MAST3, NISCH, AGRN, SSRP1, MAGEE1, NCAM1, NAV1, S100A8, PIGQ, TAGLN2, MT-CYB, VAMP2, SH3PXD2B, PICALM, CACNA1A, ARMCX2, CYTH3, TOMM22, EBP, CELSR3,
CERCAM, IFITM3, ATXN1, DLX1, SLC32A1, RAF1, CSRNP1, RNF44, INTS1, FSTL4, RGS11, ATP7A, DUSP7, RSPH1, CDH15, IGDCC4, NHSL2, PRF1, RAB5B, PSMD8, GPR17, NPY, SPPL2B, ATP13A1, PNPLA6,
ACKR1, MEG3, TRA2A, REV3L, AGRP, TMEM219, MECP2, ITPR1, GRN, MTCL3, SOX10, TFDP1, NUP210, ATAD3A, CFP, PRR3, PRELP, BICRAL, STIM1, EXOC7, FGF1, PIK3R4, COL4A2, TRPC2, SEMA4B,
GLT8D1, ST8SIA2, MAP4K2, SETD1B, CORO1C, SYVN1, KCNB1, FCER1G, POLRMT, OCRL, OSBPL6, MGAT3, SIRT4, LMTK1, WASF1, DPAGT1, ADGRA3, ME1, HDAC7, SNHG11, STXBP2, FYCO1, NRBP2, ARL8A, MFSD2A,
NSF, MAGED1, RNF166, FBXO46, CMTR1, FLT1, KLHDC10, INA, AKAP8L, UAP1, SNAPC4, LGALS3BP, FMN2, HR, PNISR, GHRH, TTC4, HAPLN4, ATXN2, CMIP, DLG5, GAB1, FRMPD3, MYO9B, GLG1,
SLC2A1, APOA2, DYNLRB2, DNAJC3, RHBDF1, FRMD4A, GAL, ARHGEF11, CEP131, NOC2L, TENM4, UNC13B, CHRD, ATP2C1, RGS9, NEAT1, PRDM2, FIRRE, NUDT19, RAB6B, CARMIL3, FAM222B, STARD9, LEMD2, SCAF8,
GTF3C2, SRSF5, FBXO41, SLC6A11, ATG16L2, RPL29, ABHD14B, ETNK2, CSPG5, ATP1B2, ZFHX2
